Organism: Homo sapiens
Source: Enrichr library LINCS L1000 Chem Pert
Set type: genes differentially expressed after treatment with a drug or compound
Resource: https://clue.io/

Up-regulated or higher (6):
B4GALT1, TNFRSF4, CEP76, GYS1, HNRNPH2, GREM2

Down-regulated or lower (20):
AKT3, ALDH3A2, ASAP2, BHMT2, BNIP3, C6orf62, CCDC91, CDC14B, DBP, DNTTIP2, DTNB, EIF4B, ETS1, GPATCH1, HUNK, IFT122, INPP5B, KCNK10, NALF2, TMEM231

Gene list: CPC009 PC3 24H-dicloxacillin sodium salt hydrate-10.0
